Set: MGS177 Murine soleus age8wk mdx v ctl PMID 16261416
Species: Mus musculus
Database: Enrichr library SysMyo Muscle Gene Sets
Study: PMID:16261416
Set type: genes differentially expressed in disease samples or models against controls
Resource: http://sys-myo.rhcloud.com/

Up-regulated or higher (30):
H2-Aa Col5a2 Myl4 Lox Spp1 Igf2 Ccl8 Ccr2 Tubb6 Ccl9 Ctss Postn Lgals3 Rrad Myh8 Tyrobp C1qtnf3 Mt2 Myh3 Maged2 Eln Peg3 Actc1 Lyz2 C1qa
Ccl2 Col6a3 Mpeg1 H2-DMa Col3a1
